Set: SYK DRUGINHIBITION HUMAN GSE34176 SAMPLE 1932
Species: Homo sapiens
Database: KEA3, kinase perturbations GEO library
Content: genes that change after a single kinase is perturbed (GEO study)

Genes (306):
ACAT2 ADO ADSS2 ALDH2 AMD1 ANAPC15 ANP32E ARHGAP17 ASF1B ATP13A3 ATP1A1 BAG2 BCAR3 BCAT1 BCL2A1 BHLHE40 BYSL C11orf24 CA8 CCDC59 CCDC86 CCNA2 CCNE2 CD164 CD180
CD22 CD48 CD72 CD83 CDC45 CDC6 CDK1 CDK4 CELF2 CENPN CENPS CHEK1 CHI3L2 CHMP3 CHORDC1 CHSY1 COQ2 CORO1A CORO1C COTL1 CREM CRIP1 CTNNAL1 CTPS1 CUX2
CYB5R4 CYP39A1 CYP51A1 DBF4 DDIT4 DDX10 DDX21 DHCR24 DHCR7 DKC1 DKFZP564C152 DLAT DLEU2 DLEU2L DNA2 DNAJB1 DNAJC10 DNAJC9 DONSON DUSP2 DUSP5 E2F8 EAF2 EBNA1BP2 EBP
EGR2 EIF3J EIF4E ELF4 EMP3 ETF1 EXO1 FBXO5 FDPS FEN1 FERRY3 FGD2 FKBP11 FOXN3 GAR1 GCNT1 GINS1 GINS3 GM2A GMDS GNA13 GNL2 GOLT1B GPR18 GPR65
GRPEL1 GTF2E2 GTPBP4 HAT1 HEATR1 HHEX HIRA HLA-DOB HMGCR HMGCS1 HSD17B7P2 HSD17B8 HSPA14 HSPA5 HSPA8 HSPA9 HTR3A IDH3A IDI1 IER2 IFI30 INPP5F INSIG1 IRAG2 ISG15
ITGA4 ITGAL ITGB7 KLHL7 KMO LANCL2 LCK LCP1 LIG1 LIMA1 LMNB1 LMO2 LOC729978 LOC730107 LOC732402 LRP8 LRRN3 LSM6 LY86 LY9 LYL1 MAB21L1 MAD2L1 MAGOHB MAK16
MANF MAPK13 MCM10 MCM4 MDFIC MEST METAP1 METTL1 MGLL MIOS MIR21 MLEC MRPL42 MRTO4 MS4A1 MSMO1 MTFR1 NAMPT NAT10 NCAPG2 NDC1 NDUFAF4 NOP16 NPM3 NSDHL
NTAQ1 NUCB2 NUDT15 NUP160 NUP37 ODC1 PAFAH1B3 PAK1IP1 PANK3 PARN PBK PDE9A PDLIM1 PDLIM2 PDSS1 PEA15 PEMT PER2 PHACTR1 PHTF2 PKMYT1 PLEK PLEKHF2 PLP2 PMM2
PNOC PNP POLD3 POLE2 POLE3 POP1 PPIF PPRC1 PRKCD PRKRA PRMT3 PTAFR PTPN6 PTPN7 PTS PUS1 PXMP4 RAB11FIP1 RALGPS2 RASSF2 RBM3 RCBTB2 RFC3 RFC5 RFK
RGS13 RGS19 RHOBTB2 RPP40 RPS4Y1 RRM2 RRP15 RRS1 SACS SAMSN1 SAR1B SCD SDF2L1 SEH1L SERPINI1 SETBP1 SETMAR SETX SFXN1 SGPP1 SH2B2 SHCBP1 SHLD2 SIAH2 SLAMF1
SLC20A1 SLC30A1 SLC35D1 SLC39A14 SLC43A3 SLC7A7 SMAP1 SMC2 SMIM14 SPC25 SPON2 SQLE SRM SRP72 SRPRB STAG1 STK17B SUCLG2 SUGCT SYNCRIP SYNGR2 SYPL1 TAF5 TEX30 TFAM
TFRC TIPIN TK1 TMEM109 TMEM135 TMEM97 TMPO TNFAIP8 TNFRSF17 TOB1 TPM4 TRIP13 TTC9 UAP1 UBXN8 UTP20 VCPKMT VPREB3 WDR3 WWC3 XYLT1 YWHAH ZBTB38 ZCCHC2 ZFP36
ZMIZ1 ZNF232 ZNF318 ZNF395 ZNF593 ZYX
